Organism: Homo sapiens
Source: CM4AI KOLF21J CRISPRi Gene Perturbation Atlas, Harmonizome

Up-regulated genes (230):
AAGAB, ABCA8, ABCC11, ACTA2, ADGRG1, AKAP14, ALOXE3, ANKRD63, APOC4, ARHGAP20, ARID5A, ASPA, ATPAF1, AWAT1, BLMH, BMP3, BMP5, BTG4, BTN3A3, C11orf96, C1orf146, C20orf204, C6, C7orf57, CACNG2,
CADM1, CCDC13, CCDC198, CCNP, CD248, CD276, CDC42EP4, CFAP206, CFAP74, CFP, CHRDL2, CHRNA4, CIITA, CIROZ, CLDN34, CLDN9, CORO6, CPED1, CPLX1, CRYBA1, CSMD3, CSPG4, CUL1, CXCL14, CXCR2,
CYB561D1, CYP2C19, CYTIP, DCAF4L1, DONSON, DPP8, DYNAP, EFCAB9, ENTHD1, EPN3, EPPIN, ERI1, ERMN, ERVFRD-1, ESPNL, EXOC3L4, FAM174B, FAM221B, FAM43A, FBXO15, FGB, FGL2, FOXN3, FPR2, G3BP1,
GABRR3, GAGE1, GBA3, GBP1, GCA, GDF6, GIPC3, GJA4, GJC2, GLOD5, GOLGA6L4, GPNMB, GPR137C, GPR55, GPR68, GPRC5D, GSTT2, H2AC4, H4C8, HES2, HEY1, HIGD1C, HSD17B13, HTR4, HTRA1,
IDH3B, IER5L, IFIH1, IGLL1, IL17B, JOSD2, KCNG1, KCNJ1, KLF4, KLHL31, KLK5, KRT80, LAPTM5, LEKR1, LEP, LILRB3, LIME1, LOC124900192, LOXHD1, LPAR6, LRG1, LRP1B, LRRIQ3, LTBR, LY96,
MAB21L1, MAP3K19, MARCHF7, MATCAP2, MCC, MED19, MID2, MINDY4B, MISP, MLST8, MPP4, MRC1, MROH2A, MS4A3, MYF6, N4BP1, NOP2, NPFFR1, NPIPB9, NR1D1, NSUN2, NWD2, OR10K1, OR2AT4, OR56A4,
OR56B1, OTOP2, P2RX7, P2RY8, PABPC1L2B, PCDHB6, PCNX4, PDC, PHF24, PIH1D2, PIP5K1A, PLA2G2A, PLAC1, PNMA6F, PTGER4, PTP4A1, QRFP, RAB40B, RASSF7, RBM12B, RGL1, RGS11, RHOV, RNF5, ROPN1L,
S100A1, S100A14, SARDH, SCNN1D, SCRN3, SERPINE1, SF3B2, SH2D4A, SH2D6, SLC12A8, SLC13A3, SLC17A8, SLC35E4, SLC35G5, SLC45A1, SLC47A2, SLC5A9, SLC6A3, SMIM31, SNPH, SNRPF, SPINK4, SSTR5, ST6GALNAC1, STK11,
SULT6B1, SYT5, TAPBPL, TARS2, TBC1D3I, TCF23, TECTA, TEX29, TIE1, TMC2, TMEM156, TMEM179, TMEM184A, TMEM263, TMEM86B, TRHR, TRIM2, TRIM55, TSGA10IP, TTLL8, TULP2, TXN, UBQLNL, UPP2, WFDC13,
ZBTB43, ZC3H11C, ZNF556, ZNF804A, ZNF831

Silenced gene: ANKRD13C
